Organism: Homo sapiens
Source: Enrichr library LINCS L1000 Chem Pert
Set type: genes differentially expressed after treatment with a drug or compound
Resource: https://clue.io/

Up-regulated or higher (44):
- ACTL7A (actin like 7A)
- ALMS1 (ALMS1 centrosome and basal body associated protein)
- ANKRD17 (ankyrin repeat domain 17)
- APEH (acylaminoacyl-peptide hydrolase)
- ARSD (arylsulfatase D)
- ASAP2 (ArfGAP with SH3 domain, ankyrin repeat and PH domain 2)
- ASB4 (ankyrin repeat and SOCS box containing 4)
- BFSP1 (beaded filament structural protein 1)
- BIRC5 (baculoviral IAP repeat containing 5)
- BNC2 (basonuclin zinc finger protein 2)
- CALCRL (calcitonin receptor like receptor)
- CHIC2 (cysteine rich hydrophobic domain 2)
- COCH (cochlin)
- CSN2 (casein beta)
- DTL (denticleless E3 ubiquitin protein ligase adapter)
- EBNA1BP2 (EBNA1 binding protein 2)
- EIF2B3 (eukaryotic translation initiation factor 2B subunit gamma)
- ERAP1 (endoplasmic reticulum aminopeptidase 1)
- ESR1 (estrogen receptor 1)
- FBLN2 (fibulin 2)
- FXYD3 (FXYD domain containing ion transport regulator 3)
- HNRNPH2 (heterogeneous nuclear ribonucleoprotein H2)
- IFT74 (intraflagellar transport 74)
- IGHM (immunoglobulin heavy constant mu)
- IL16 (interleukin 16)
- INPP4A (inositol polyphosphate-4-phosphatase type I A)
- IPO7 (importin 7)
- ITIH4 (inter-alpha-trypsin inhibitor heavy chain 4)
- KRT5 (keratin 5)
- LAMP2 (lysosome associated membrane protein 2)
- LOXL1 (lysyl oxidase like 1)
- MYO1F (myosin IF)
- NR4A2 (nuclear receptor subfamily 4 group A member 2)
- PLEKHH3 (pleckstrin homology, MyTH4 and FERM domain containing H3)
- PRL (prolactin)
- TAF4 (TATA-box binding protein associated factor 4)
- TANC2 (tetratricopeptide repeat, ankyrin repeat and coiled-coil containing 2)
- TBC1D1 (TBC1 domain family member 1)
- TCP10L (t-complex 10 like)
- UBQLN2 (ubiquilin 2)
- WASHC3 (WASH complex subunit 3)
- WSB1 (WD repeat and SOCS box containing 1)
- ZFP36 (ZFP36 zinc finger CCCH-type)
- ZNF407 (zinc finger protein 407)

Down-regulated or lower (49):
AASDHPPT, ABCF3, ABCG1, ACO2, ACVR1, ADAMTS6, ADGRB3, ADH5, ALDH4A1, AOX1, AP3S2, ASAP3, ATP2B2, BHLHE40, BID, BIRC2, BPIFA1, BRD4, CARD10, CCNL2, CD320, CDC20, COPE, CPNE1, CREBBP,
CREBZF, CYP3A43, DEPDC5, DHRS9, EDNRA, FEV, FLAD1, FOXG1, GHR, GYG2, HAUS7, MBD3, NGRN, NTRK2, PAIP1, PAK4, PPIB, PPID, RAI14, RETREG2, RHOV, SKIC2, TLE1, YJU2

Set: CPC017 ASC 24H-diphenyleneiodonium chloride-10.0
